Organism: Homo sapiens
Source: Enrichr library LINCS L1000 Chem Pert
Set type: genes differentially expressed after treatment with a drug or compound
Resource: https://clue.io/

Up-regulated or higher (61):
- AARS1 (alanyl-tRNA synthetase 1)
- ACSL3 (acyl-CoA synthetase long chain family member 3)
- ADCY7 (adenylate cyclase 7)
- ARHGEF2 (Rho/Rac guanine nucleotide exchange factor 2)
- ATF4 (activating transcription factor 4)
- ATP2A3 (ATPase sarcoplasmic/endoplasmic reticulum Ca2+ transporting 3)
- BAG3 (BAG cochaperone 3)
- BHLHE40 (basic helix-loop-helix family member e40)
- CBLB (Cbl proto-oncogene B)
- CBS (cystathionine beta-synthase)
- CD55 (CD55 molecule (Cromer blood group))
- CEP57 (centrosomal protein 57)
- CHORDC1 (cysteine and histidine rich domain containing 1)
- CRELD2 (CRELD disulfide isomerase 2)
- CRISPLD2 (cysteine rich secretory protein LCCL domain containing 2)
- CSRP1 (cysteine and glycine rich protein 1)
- CXCL12 (C-X-C motif chemokine ligand 12)
- DDIT4 (DNA damage inducible transcript 4)
- DHRS2 (dehydrogenase/reductase 2)
- DNAJB1 (DnaJ heat shock protein family (Hsp40) member B1)
- DNAJB9 (DnaJ heat shock protein family (Hsp40) member B9)
- EFEMP1 (EGF-like fibulin extracellular matrix protein 1)
- GAS6 (growth arrest specific 6)
- HERPUD1 (homocysteine inducible ER protein with ubiquitin like domain 1)
- HLA-DQA1 (major histocompatibility complex, class II, DQ alpha 1)
- HMGCS1 (3-hydroxy-3-methylglutaryl-CoA synthase 1)
- HPGD (15-hydroxyprostaglandin dehydrogenase)
- HSP90B1 (heat shock protein 90 beta family member 1)
- HSPA1A (heat shock protein family A (Hsp70) member 1A)
- HSPA5 (heat shock protein family A (Hsp70) member 5)
- HSPA6 (heat shock protein family A (Hsp70) member 6)
- HSPH1 (heat shock protein family H (Hsp110) member 1)
- HYOU1 (hypoxia up-regulated 1)
- IGFBP4 (insulin like growth factor binding protein 4)
- IGHM (immunoglobulin heavy constant mu)
- IGKC (immunoglobulin kappa constant)
- IGKV1-5 (immunoglobulin kappa variable 1-5)
- IGKV4-1 (immunoglobulin kappa variable 4-1)
- IGLJ3 (immunoglobulin lambda joining 3)
- IGLV2-23 (immunoglobulin lambda variable 2-23)
- JCHAIN (joining chain of multimeric IgA and IgM)
- LONP2 (lon peptidase 2, peroxisomal)
- MANF (mesencephalic astrocyte derived neurotrophic factor)
- NNMT (nicotinamide N-methyltransferase)
- NUPR1 (nuclear protein 1, transcriptional regulator)
- PAPSS2 (3'-phosphoadenosine 5'-phosphosulfate synthase 2)
- RGCC (regulator of cell cycle)
- SCD (stearoyl-CoA desaturase)
- SDF2L1 (stromal cell derived factor 2 like 1)
- SEL1L (SEL1L adaptor subunit of SYVN1 ubiquitin ligase)
- SELENOW (selenoprotein W)
- SERP1 (stress associated endoplasmic reticulum protein 1)
- SERPINH1 (serpin family H member 1)
- SLC38A2 (solute carrier family 38 member 2)
- SLC39A14 (solute carrier family 39 member 14)
- SLC7A5 (solute carrier family 7 member 5)
- TMPRSS3 (transmembrane serine protease 3)
- TMSB15A (thymosin beta 15A)
- TSPYL5 (TSPY like 5)
- UGDH (UDP-glucose 6-dehydrogenase)
- XBP1 (X-box binding protein 1)

Down-regulated or lower (34):
- COL4A5 (collagen type IV alpha 5 chain)
- CRIP2 (cysteine rich protein 2)
- DNAJC12 (DnaJ heat shock protein family (Hsp40) member C12)
- EPCAM (epithelial cell adhesion molecule)
- FEZ1 (fasciculation and elongation protein zeta 1)
- FHL1 (four and a half LIM domains 1)
- FOSL1 (FOS like 1, AP-1 transcription factor subunit)
- GAD1 (glutamate decarboxylase 1)
- HES1 (hes family bHLH transcription factor 1)
- IER3 (immediate early response 3)
- IFIT1 (interferon induced protein with tetratricopeptide repeats 1)
- IFIT3 (interferon induced protein with tetratricopeptide repeats 3)
- IGF2BP3 (insulin like growth factor 2 mRNA binding protein 3)
- JUN (Jun proto-oncogene, AP-1 transcription factor subunit)
- LAMP1 (lysosome associated membrane protein 1)
- LDHB (lactate dehydrogenase B)
- LMO2 (LIM domain only 2)
- LOC728855
- OAS1 (2'-5'-oligoadenylate synthetase 1)
- PCP4 (Purkinje cell protein 4)
- PCSK1N (proprotein convertase subtilisin/kexin type 1 inhibitor)
- PDAP1 (PDGFA associated protein 1)
- PDGFA (platelet derived growth factor subunit A)
- PFN2 (profilin 2)
- PTGDS (prostaglandin D2 synthase)
- PTN (pleiotrophin)
- RIGI (RNA sensor RIG-I)
- THAP11 (THAP domain containing 11)
- TIPARP (TCDD inducible poly(ADP-ribose) polymerase)
- TLR4 (toll like receptor 4)
- TNC (tenascin C)
- TRAPPC3 (trafficking protein particle complex subunit 3)
- WEE1 (WEE1 G2 checkpoint kinase)
- WLS (Wnt ligand secretion mediator)

Gene set: LJP006 MDAMB231 3H-geldanamycin-3.33
